Organism: Rattus norvegicus
Source: Enrichr library DrugMatrix
Set type: genes differentially expressed in rat or human cells and tissues after a compound
Resource: https://ntp.niehs.nih.gov/drugmatrix/

Up-regulated or higher (338):
Plau, Cgref1, Cox7b, Chd1l, Gc, Suclg1, Fbxw5, Pfdn1, Nrep, Samm50, Zfp36l2, Dusp11, Rps19, Hadhb, Fahd2a, Itm2c, Ppm1f, Anapc2, Cnot8, As3mt, Ppp1cb, Ggh, Tslig2, Plpp2, Mcrip2,
Khk, Smim7, Fhl1, Plcg1, Prdx1, Atp5pb, Rpl6, Timm13, Pgk1, Nlgn2, Pgcka1, Cxcl12, Dusp7, Acsm2, Pck1, Retsat, Rpl35a, C5h1orf210, C18h18orf32, Apoo, Rps15, Rab11a, Cox14, Dnpep, Zfand6,
Serf2, Col6a3, Babam2, Egf, P4hb, Pdia3, Septin9, Lrpprc, Spp1, Vps25, Atp2b1, Spop, Son, Diaph1, Slc6a8, Rpl32, Pdk2, Tbce, Cmbl, Acsl3, Rb1, Spcs3, Use1, Ddc, Polr2f,
Rps5, Ldha, Erlin1, Slc3a1, Alkbh3, Pop5, Tceal9, C10h1orf35, Polr2g, Cox18, Clic5, Ltap1, Slc25a4, Ndfip1, Aadat, Vps29, Psma6, Gatm, Dlat, Rps17, Ctsl, Arf5, Itpa, Pcbp4, Cd28,
Atp5mc1, Ppp1r1a, Man2c1, Pmm2, Selenoh, Pdcd2, Fmc1, Rps11, Rpl12, Ap2m1, Pttg1ip, Naxd, Rab5if, Dcxr, Gclm, Tarbp2, Skic8, Gchfr, Uap1l1, Tyrobp, Dnajc15, Cdo1, Hprt1, Mif, Calml4,
Gstp1, Cltc, Pdgfc, Vdac3, Ctsd, Gpx3, Npm1, C17h6orf62-ps1, Hspa8, Pet100, Slco1a8, Elp2, Hspa5, Ndufa5, Akr1b1, Slc4a4, Abcc4, Inmt, Uqcrh, Eif5, Pts, RGD1561181, Cox5a, Myh9, Rnpep,
Cops6, Btf3, Hspe1, Zfp36l1, Cbs, Ranbp1, Isoc2b, Selenof, Pitpnb, Calm2, Auh, Pcca, Trim35, Zfp469, Raly, Chpt1, Ncbp1, Abhd17c, Ing4, Hmgb1, Snrpel1, Atp5po, Ncoa1, Rps20, Bola1,
Pmpca, Stt3b, Lsm5, Psme1, Cfl1, Atp5f1d, H1f0, RGD1565157, Rpl10, Nme2, Fn3k, Rack1, Wls, Tagln2, Umod, Bpnt1, Coq3, Uqcrc2, Arl6ip5, Cd63, Trappc6a, Rnaset2, Ivd, Eif3g, Cltrn,
Txn1, Ndufb7, Chkb, Mrpl18, Ubl3, Clns1a, Cdc50a, Rhcg, Khdc4, Psmb7, Nherf1, Kgd4, Sert1, Ugp2, Pbld1, Ankrd13c, Gusb, Sptbn1, Psma5, Nat8f3, Hao2, Cept1, Csrp1, Trappc13, S100a4,
Atp1b1, Lrig3, Ephx2, Rps6, Slc22a1, Herpud1, Fam111a, Anxa1, Gldc, Mdh2, Etfb, Selenow, Nomo1, Laptm4b, C1h11orf58, Ces1c, Eif2s2, Tgoln2, Rps8, Atp5mc2, Rpsa, Nfe2l2, Wdfy1, Araf, Hsd11b2,
Ip6k1, Nnt, Trir, Rap1gap, Dstn, Fgf9, Plpbp, Fth1, Ldhal1, Sdcbp, Tbca, Rangrf, Nt5e, Rps7-ps20, Fmo3, Acy1, Timm10, Dyrk2, Utp3, Furin, Mrps23, Ndufs2, LOC100125365, Scoc, C1galt1c1,
Csad, Gbe1, Stmn1, Snrnp27, Chchd4, Cmpk1, Cnn3, Ca2, Msl2, Hsd17b10, Rps10, Ninj1, Lamp2, Ptcd3, Tmbim6, Rbp1, Chchd3, Igbp1, Tfam, Cope, Gdi2, Tmem14c, Ptprj, Rpl10a, Irak1,
Glod5, Hnrnpm, Nedd4l, Dus1l, Rfk, Derl1, S100a16, Pdcd6ip, Eci3, Ran, Tmem141, Pacc1, Ezr, Mrps33, Anxa5, Rsl1d1, Atp5mf, Scrn2, Tmed2, Ndufs6, Acadl, Mgp, Nit2, Cdk1, Emc10,
Prdx2, UGT1A6, Tmed7, Acads, Dgkg, Selenop, Stk38, Stard10, Eif5b-ps1, Hmgn1, Anpep, Eif2s1, Slc25a10

Down-regulated or lower (262):
Abhd14b, Abtb2, Acaa1b, Acaa2, Acsl4, Acss2, Acta2, Acyp1, Adamts1, Adora3, Adss2, Agpat1, Agxt2, Aifm1, Ak3, Akr1a1, Akt1, Alad, Aldh6a1, Amfr, Amhr2, Arl15, Arl2bp, Armc10, Aspa,
Atp5f1a, Atp5f1c, Atp6ap2, Atp6v1a, Atp6v1c1, Baat, Bach1, Banf1, Bkgd, Brd2, Bri3, Bsg, Btg2, Bzw1, C13h1orf115, Ca3, Calm3, Camk2n1, Capn15, Cavin3, Cd74, Cdc5l, Chst10, Ciapin1, Cidea,
Cideb, Cipc, Clpx, Cndp1, Coa5, Copb2, Coprs, Cotl1, Cox7a2l, Cpeb4, Crym, Cryz, Csde1, Ctbp1, Cth, Cyb5a, Cyp2e1, Cyp51, Dao, Dapk1, Ddx27, Defb1, Degs1, Depp1, Dhrs1,
Dpp7, Dusp2, Eef2, Elovl1, Emc3, Emcn, Erp29, Esd, Faap24, Fahd1, Fbln5, Fbxo22, Fbxo9, Fbxw11, Fmo1, Fxyd2, G0s2, G6pc1, G6pd, Gadd45a, Galnt11, Gclc, Gga3, Glul, Glyatl2,
Gnb1, Grhpr, Gss, Gsta2, Gstt3, Guk1, Hbs1l, Hibadh, Higd2a, HIST1H4B, Hmga2, Hnrnpk, Hrg, Iah1, Ibsp, Id3, Igfbp2, Igfbp3, Igfbp5, Immt, Inhbe, Kcna2, Kiaa1191, Kmo, Lage3,
Lamp1, Lamtor1, Ldhb, Ldhd, Lhpp, LOC302085, LOC685548, LOC690109, Lrp2, Lrpap1, Luc7l2, Manba, Map4k3, Mapk6, Mapt, Mbd3, Me1, Mesd, Mgat3, Mgst1, Mpst, Mrfap1, Mrpl15, Mrps16, Mtx2,
Napa, Ndrg1, Ndufb10, Ndufb8, Ndufs7, Nedd8, Neurl2, Nipsnap1, Nit1, Nme1, Nptxr, Nudt16l1, Oplah, Oxa1l, Pabir1, Pah, Palm2akap2, Pcbp1, Pccb, Pecr, Perp, Pgam1, Pgap6, Pkig, Pklr,
Pkp4, Pnrc1, Pc, Polr2c, Ppp2ca, Ppp4r3a, Prkra, Prph, Prss8, Psmb4, Psmd13, Psmd3, Psph, Ptgds, PTHR1, Ptpro, Pxmp2, Pxmp4, Rai14, Rarres2, Rbis, Rdh16, RGD1564906, Rhoa, Rhot1,
Rin2, Rnf114, Rnf19a, Rnf5, Rock2, Rpl23, Rpl29, Rps3a, Rraga, RT1-Da, Scn4a, Sdhb, Sdhd, Sf3b2, Sft2d1, Sgta, Skap2, Slc17a5, Slc22a18, Slc22a2, Slc25a30, Slc29a3, Slc35b3, Slc6a18, Slpi,
Smpd1, Snw1, Sod1, Spp2, Srrm2, St3gal6, Stmp1, Stx7, Sult1c2a, Dst, Swi5, Tacr1, Taldo1, Tcea3, Tff3, Tmem147, Tmem176a, Tmem183a, Trim28, Tsc22d1, Tsen34, Tspan3, Tst, Ttc1, Tubb4b,
Txnip, Ube2f, Ube2z, Ubl4a, Unc50, Uso1, Usp2, Usp5, Wbp2, Wdr83os, Xylb, Ypel3

Set: Penicillin G-243 mg/kg in Saline-Rat-Kidney-1d
